Organism: Mus musculus (genes given as human orthologs)
Source: Harmonizome dataset RummaGEO Gene Perturbation Signatures
Set type: gene perturbation
Association: gene-gene perturbation associations by differential expression of genes across RNA-seq samples from NCBI GEO
Measurement: gene expression by RNA-seq

Increased expression (47):
- ANKRD10 (ankyrin repeat domain 10)
- ANKRD28 (ankyrin repeat domain 28)
- APAF1 (apoptotic peptidase activating factor 1)
- BRD2 (bromodomain containing 2)
- CASP2 (caspase 2)
- CBLB (Cbl proto-oncogene B)
- CLIC4 (CLIC family member 4)
- DCK (deoxycytidine kinase)
- DDI2 (DDI proteasomal shuttling factor 2)
- DENND4C (DENN domain containing 4C)
- DOCK11 (dedicator of cytokinesis 11)
- DPY19L3 (dpy-19 like C-mannosyltransferase 3)
- DUSP6 (dual specificity phosphatase 6)
- EP300 (EP300 lysine acetyltransferase)
- FAM91A1 (family with sequence similarity 91 member A1)
- FBXO45 (F-box protein 45)
- FRMD4A (FERM domain containing 4A)
- GNPTAB (N-acetylglucosamine-1-phosphate transferase subunits alpha and beta)
- HELZ (helicase with zinc finger)
- IP6K3 (inositol hexakisphosphate kinase 3)
- KANSL1 (KAT8 regulatory NSL complex subunit 1)
- KIDINS220 (kinase D interacting substrate 220)
- KIT (KIT proto-oncogene, receptor tyrosine kinase)
- KLF11 (KLF transcription factor 11)
- LRRC58 (leucine rich repeat containing 58)
- MBNL3 (muscleblind like splicing regulator 3)
- MED14 (mediator complex subunit 14)
- NCAPG2 (non-SMC condensin II complex subunit G2)
- NEDD4 (NEDD4 E3 ubiquitin protein ligase)
- NFATC3 (nuclear factor of activated T cells 3)
- PSD3 (pleckstrin and Sec7 domain containing 3)
- RAB43 (RAB43, member RAS oncogene family)
- RFWD3 (ring finger and WD repeat domain 3)
- RLIM (ring finger protein, LIM domain interacting)
- RNF144A (ring finger protein 144A)
- RNF38 (ring finger protein 38)
- SERINC3 (serine incorporator 3)
- SETX (senataxin)
- SIN3A (SIN3 transcription regulator family member A)
- SLA (Src like adaptor)
- SLC12A6 (solute carrier family 12 member 6)
- SLC38A2 (solute carrier family 38 member 2)
- SRCAP (Snf2 related CREBBP activator protein)
- TRAF6 (TNF receptor associated factor 6)
- TRAPPC8 (trafficking protein particle complex subunit 8)
- UBR3 (ubiquitin protein ligase E3 component n-recognin 3)
- ZNF436 (zinc finger protein 436)

Set: GSE166176_1_v_2_igf2bp2_mouse
wt strain c57bl/6 myeloid biased hsc igf2bp2 age 3 months vs ko strain c57bl/6 myeloid biased hsc igf2bp2 age 3 months (RummaGEO, )
Study: GSE166176
Link: https://rummageo.com/term-search?q=GSE166176
